# ARFGEF2

Organism: Homo sapiens
Source: Harmonizome dataset LINCS L1000 CMAP CRISPR Knockout Consensus Signatures
Set type: gene perturbation
Association: gene-gene associations by differential expression of gene A following perturbation of gene B
Measurement: gene expression by L1000 assay

ADP-ribosylation factor guanine nucleotide-exchange factor 2 (brefeldin A-inhibited). ADP-ribosylation factors (ARFs) play an important role in intracellular vesicular trafficking. The protein encoded by this gene is involved in the activation of ARFs by accelerating replacement of bound GDP with GTP and is involved in Golgi transport. It contains a Sec7 domain, which may be responsible for its guanine-nucleotide exchange activity and also brefeldin A inhibition. [provided by RefSeq, Jul 2008] (NCBI Entrez Gene Database, 10564)

Increased expression (249):
RPS4Y1, S100A8, S100A9, KRT14, CYP1B1, MAGEA3, LTF, SERPINB2, SLPI, HOPX, IL1RN, KRT17, CEACAM6, ALOX5AP, EIF1AY, LAPTM4B, IL32, SFN, AQP3, PRAME, CFB, LCN2, FXYD3, TM4SF1, IL7R,
TGFB1, ITGAV, S100A11, FTH1, GADD45A, MMP1, S100A2, IRS2, SERPINE2, HSPA1A, KRT16, SUPV3L1, C5AR1, KRT6A, SQSTM1, TACSTD2, TRIP6, MAMLD1, PDGFC, CKM, CRISP3, RFTN1, RUNX3, KRT5, FN1,
DSP, DNAJA3, CRABP2, WASHC4, CCL20, RND3, JAK1, FEZ1, LYPD3, STK10, TNFSF10, NUPR1, PEA15, ZYX, IFI44L, RAB13, CD74, RELB, HOMER3, PLXNB2, S100A7, G6PD, MAGEA4, HSPB8, TAPBP,
TIMP1, FXYD5, IFIT1, PIK3CD, ECM1, SPRR1B, MET, IFI30, GSDME, C3, BAMBI, KDM5D, CYP1A1, EMP3, CLCA2, GPNMB, LCP1, ABLIM1, TTN, CXCL10, PLK2, NCF2, CTSD, INHBA, RBM34,
MMP7, C1QA, EGFL6, ATF3, PERP, GRWD1, MAGEA12, KYNU, MB, TARP, DDX3Y, KLHL41, NRIP1, PHLDA1, S100A4, CD52, LYPD1, PKM, BST2, PRSS21, FKBP11, CXCL5, MS4A4A, PDZK1IP1, VSIG4,
IFI6, RHOBTB3, PKP1, MN1, MYH3, CXCL8, TPM2, ENAH, HECA, TMEM158, DNAJC2, H2BC5, TNNC1, CRYAB, NUDT9, EFNA1, ITGB2, MVP, ITPRID2, TNFSF4, PHLDA2, MSR1, COPB2, MACF1, RAB9A,
METRN, TFAP2A, TLR4, SAMSN1, SLC2A5, TNNT1, IFI44, PMP22, AZGP1, PIEZO1, RAI14, TBX3, MEIS2, BAG2, C1QB, ACSL1, CXCL11, SLC39A8, FOLR1, PARP12, ISG15, OLR1, DEPP1, NOTCH2, IFIT3,
CCL5, TNIK, NEU1, ANOS1, STK26, HACD1, MAPK1IP1L, PI3, ID3, LAMC2, NXN, BCL3, PIK3CA, CCL2, TIPARP, MSLN, CDKN1A, TRIM29, MMP10, PDE4DIP, BTN3A3, SMAD7, HBP1, BASP1, MLLT3,
LGALS3, MYL1, AGT, BMP2, RRAGD, SPRED2, SERPINB5, UBE3C, TNFSF9, NR2F1, MEST, NT5E, CYP27A1, ITGA3, TUBA4A, KLF5, TSC22D1, ITGAM, CSNK2B, MICAL1, ADAM8, QDPR, MAGEA1, QPRT, SEMA3C,
BCHE, DIPK1A, NPY1R, PRDX1, IGSF3, GNAS, ERBB3, STK38, IRAK1, HMGCS1, KLK11, CHD7, LGALS1, CRYBG1, CD163, ADAR, ASS1, GALNT14, TDO2, SLC75A1, VAMP7, CELSR1, TCIRG1, CCL4

Decreased expression (250):
TFF3, XIC, CPVL, HERPUD1, SELENOP, CD200, HOXC6, CKS2, TMT1A, CXCL12, POLE2, FKBP1B, GLUL, EIF5A, CST3, MAP2K6, SRC, RUFY3, CASP2, PTPRN2, PXMP2, ALDH1A1, LSM5, FGFR1, IGFBP5,
PCP4, GCH1, CA2, TXNDC9, MAT2A, ENPP2, COMMD8, FGL2, RCAN1, STK39, CCNB1, RGS4, RBBP4, NMU, SCAND1, RTN1, TESC, TXLNA, EFHD1, TXNIP, EPCAM, BCL11A, LYZ, HELLS, DDHD2,
TMPO, CD1C, HLA-DOB, GOLGA8A, ZNF721, RPA3, EIF2S3, RFK, AHCY, SRSF1, CD1E, FBXO5, GCA, DPYSL2, CPNE1, TFPI2, ZBTB18, FZD6, PFDN4, NRN1, RDH14, TNFAIP8, SAXO6, IDH2, SPOCK1,
P2RY14, CLEC10A, PTGS2, CDCA4, ALDH2, PFKL, AKR1C3, EFEMP1, DCXR, HLA-DMB, SOX17, CIT, PF4, MYO5C, CDKN2C, TMEM243, TMSB15A, ADAP1, MXRA8, INSR, GALNT6, CCP110, TBL1XR1, HSPA2, FUT8,
TENT5C, PTP4A2, SNRPG, ASCL1, PAN2, APIP, ASRGL1, GINS2, IFT25, ECI2, RXYLT1, CHFR, PER2, PLPBP, TXN, SPA17, CIAO3, EAPP, WFDC2, PTS, SH3GL3, RAPGEF5, PTGER3, NDUFB6, MRPL23,
DMAC2L, SLC5A6, WASHC3, ICA1, COL18A1, GNG10, TMEM70, GET1, RGS5, DUT, TMX1, FCER1A, LANCL1, HNRNPL, UBE2S, MSX1, DLGAP5, CRYBG3, NPIPB3, TBCA, GATM, OLFM1, UGCG, TFF1, TMEM168,
BEX1, SNX4, SFPQ, AGR2, MAP3K1, C2CD5, SNRNP40, DNTT, RWDD1, FKBP5, TMEM106C, MYCN, CHRNA3, EIF1B, STT3A, HEBP2, DCK, AKR7A3, VRK1, CD48, YEATS4, CIB2, NUP210, RAB20, SMC1A,
HADHA, TSPAN6, CYBA, MRPL42, PDCD4, IMPA2, PLOD2, IFT52, CD1B, CENPX, B3GNT1, PKIA, EGLN3, RELN, MYRF, CARHSP1, ZNF160, SCAF4, MSANTD2, ITGA10, ITGAE, PLSCR4, PLEKHF2, ERGIC3, SIVA1,
RSL24D1, VDAC3, KHDRBS3, ZC2HC1A, SLC26A3, ABHD10, PSMA6, HAUS2, EMC9, CISH, RFNG, CAPN6, IDH3A, RAB11FIP1, TMEM259, CXCL14, NUP37, SERPINB9, PENK, ARPP19, GALNT12, JAM3, ECT2, CD1A, RALY,
TRA2A, LMNB1, RALGPS1, TMEM160, SLC35A5, BMX, EIF1AX, TTC39A, CAMTA1, SNRNP25, TMEM14A, MCM2, TMBIM4, PRR11, CRLF1, CAMK2B, FA2H, DYNLL1, RBM3, NIPSNAP2, SLC25A38, GTPBP8, ING3, STAU2, LEMD3

Link: https://ncbi.nlm.nih.gov/gene/10564
